Organism: Homo sapiens
Source: Harmonizome dataset LINCS L1000 CMAP Signatures of Differentially Expressed Genes for Small Molecules
Set type: small molecule perturbation
Association: gene-small molecule associations by differential expression of gene following small molecule perturbation
Measurement: gene expression by L1000 assay

Increased expression (100):
- 1060P11.3
- AARS1 (alanyl-tRNA synthetase 1)
- ACTA1 (actin alpha 1, skeletal muscle)
- ARG2 (arginase 2)
- ARHGEF2 (Rho/Rac guanine nucleotide exchange factor 2)
- ARMCX3 (armadillo repeat containing X-linked 3)
- ASNS (asparagine synthetase (glutamine-hydrolyzing))
- ATF3 (activating transcription factor 3)
- ATF4 (activating transcription factor 4)
- BCAT1 (branched chain amino acid transaminase 1)
- CARS1 (cysteinyl-tRNA synthetase 1)
- CBS (cystathionine beta-synthase)
- CCNA1 (cyclin A1)
- CEBPB (CCAAT enhancer binding protein beta)
- CEBPG (CCAAT enhancer binding protein gamma)
- CEMIP (cell migration inducing hyaluronidase 1)
- CFD (complement factor D)
- CHAC1 (ChaC glutathione specific gamma-glutamylcyclotransferase 1)
- CHIC2 (cysteine rich hydrophobic domain 2)
- CSGALNACT2 (chondroitin sulfate N-acetylgalactosaminyltransferase 2)
- CTH (cystathionine gamma-lyase)
- DDIT3 (DNA damage inducible transcript 3)
- DDIT4 (DNA damage inducible transcript 4)
- DEPTOR (DEP domain containing MTOR interacting protein)
- DHRS2 (dehydrogenase/reductase 2)
- DNAJB9 (DnaJ heat shock protein family (Hsp40) member B9)
- EGR1 (early growth response 1)
- EIF2S2 (eukaryotic translation initiation factor 2 subunit beta)
- FHL2 (four and a half LIM domains 2)
- FKBP11 (FKBP prolyl isomerase 11)
- GADD45A (growth arrest and DNA damage inducible alpha)
- GARS1 (glycyl-tRNA synthetase 1)
- GATA6 (GATA binding protein 6)
- GDF15 (growth differentiation factor 15)
- GLRX (glutaredoxin)
- GOT1 (glutamic-oxaloacetic transaminase 1)
- GTPBP2 (GTP binding protein 2)
- H1-0 (H1.0 linker histone)
- HERPUD1 (homocysteine inducible ER protein with ubiquitin like domain 1)
- HMOX1 (heme oxygenase 1)
- HSPA13 (heat shock protein family A (Hsp70) member 13)
- HSPA5 (heat shock protein family A (Hsp70) member 5)
- HYOU1 (hypoxia up-regulated 1)
- IARS1 (isoleucyl-tRNA synthetase 1)
- ICAM2 (intercellular adhesion molecule 2)
- IER2 (immediate early response 2)
- IFRD1 (interferon related developmental regulator 1)
- IGHD (immunoglobulin heavy constant delta)
- IGHM (immunoglobulin heavy constant mu)
- IL1A (interleukin 1 alpha)
- INHBE (inhibin subunit beta E)
- ISG20 (interferon stimulated exonuclease gene 20)
- JCHAIN (joining chain of multimeric IgA and IgM)
- JUN (Jun proto-oncogene, AP-1 transcription factor subunit)
- KLF2 (KLF transcription factor 2)
- KLHL41 (kelch like family member 41)
- LGR5 (leucine rich repeat containing G protein-coupled receptor 5)
- MAFF (MAF bZIP transcription factor F)
- MAP1LC3B (microtubule associated protein 1 light chain 3 beta)
- MARS1 (methionyl-tRNA synthetase 1)
- MOCOS (molybdenum cofactor sulfurase)
- NFIL3 (nuclear factor, interleukin 3 regulated)
- NIBAN1 (niban apoptosis regulator 1)
- NR4A1 (nuclear receptor subfamily 4 group A member 1)
- NR4A3 (nuclear receptor subfamily 4 group A member 3)
- NUPR1 (nuclear protein 1, transcriptional regulator)
- PCK2 (phosphoenolpyruvate carboxykinase 2, mitochondrial)
- PDE4DIP (phosphodiesterase 4D interacting protein)
- PHGDH (phosphoglycerate dehydrogenase)
- PMAIP1 (phorbol-12-myristate-13-acetate-induced protein 1)
- PPP1R15A (protein phosphatase 1 regulatory subunit 15A)
- PSAT1 (phosphoserine aminotransferase 1)
- PSPH (phosphoserine phosphatase)
- PTP4A1 (protein tyrosine phosphatase 4A1)
- RPS6KA2 (ribosomal protein S6 kinase A2)
- S100P (S100 calcium binding protein P)
- SARS1 (seryl-tRNA synthetase 1)
- SCUBE2 (signal peptide, CUB domain and EGF like domain containing 2)
- SDF2L1 (stromal cell derived factor 2 like 1)
- SEL1L (SEL1L adaptor subunit of SYVN1 ubiquitin ligase)
- SELE (selectin E)
- SERPINB2 (serpin family B member 2)
- SHMT2 (serine hydroxymethyltransferase 2)
- SLC16A6 (solute carrier family 16 member 6)
- SLC38A1 (solute carrier family 38 member 1)
- SLC3A2 (solute carrier family 3 member 2)
- SLC75A1 (solute carrier family 75 member 1)
- SLC7A11 (solute carrier family 7 member 11)
- SNHG32 (small nucleolar RNA host gene 32)
- STC2 (stanniocalcin 2)
- TARS1 (threonyl-tRNA synthetase 1)
- TNFRSF11B (TNF receptor superfamily member 11b)
- TP53 (tumor protein p53)
- TTN (titin)
- UBE2J1 (ubiquitin conjugating enzyme E2 J1)
- VEGFA (vascular endothelial growth factor A)
- WARS1 (tryptophanyl-tRNA synthetase 1)
- XBP1 (X-box binding protein 1)
- XPOT (exportin for tRNA)
- YARS1 (tyrosyl-tRNA synthetase 1)

Decreased expression (48):
- ADI1 (acireductone dioxygenase 1)
- ASH2L (ASH2 like, histone lysine methyltransferase complex subunit)
- ATP1B1 (ATPase Na+/K+ transporting subunit beta 1)
- ATP2B4 (ATPase plasma membrane Ca2+ transporting 4)
- BCL6 (BCL6 transcription repressor)
- BPHL (biphenyl hydrolase like)
- C1R (complement C1r)
- C1RL (complement C1r subcomponent like)
- CA12 (carbonic anhydrase 12)
- CD14 (CD14 molecule)
- CD163 (CD163 molecule)
- CENPE (centromere protein E)
- CFI (complement factor I)
- CTSC (cathepsin C)
- CXCL14 (C-X-C motif chemokine ligand 14)
- DDHD2 (DDHD domain containing 2)
- F13A1 (coagulation factor XIII A chain)
- FAM13A (family with sequence similarity 13 member A)
- GBP2 (guanylate binding protein 2)
- GSTA1 (glutathione S-transferase alpha 1)
- H3-3B (H3.3 histone B)
- HSD11B2 (hydroxysteroid 11-beta dehydrogenase 2)
- ICMT (isoprenylcysteine carboxyl methyltransferase)
- IGF1 (insulin like growth factor 1)
- KRT6B (keratin 6B)
- LAP3 (leucine aminopeptidase 3)
- MAF (MAF bZIP transcription factor)
- MAFB (MAF bZIP transcription factor B)
- MSH6 (mutS homolog 6)
- NELL2 (neural EGFL like 2)
- NOTCH2 (notch receptor 2)
- PCCA (propionyl-CoA carboxylase subunit alpha)
- PERP (p53 apoptosis effector related to PMP22)
- PI3 (peptidase inhibitor 3)
- PPP2R1B (protein phosphatase 2 scaffold subunit Abeta)
- PRKAR2B (protein kinase cAMP-dependent type II regulatory subunit beta)
- RAB11FIP1 (RAB11 family interacting protein 1)
- RBPJ (recombination signal binding protein for immunoglobulin kappa J region)
- SELENOP (selenoprotein P)
- SPARC (secreted protein acidic and cysteine rich)
- SPRR1A (small proline rich protein 1A)
- SPRR1B (small proline rich protein 1B)
- TCF4 (transcription factor 4)
- TMEM45A (transmembrane protein 45A)
- TNFSF10 (TNF superfamily member 10)
- VSIG4 (V-set and immunoglobulin domain containing 4)
- XIST (X inactive specific transcript)
- ZNF185 (zinc finger protein 185 with LIM domain)

Gene list: BRD-K31706415_-666_A375_6.0_h_10.0_um
